Organism: Homo sapiens
Source: Enrichr library LINCS L1000 Chem Pert
Set type: genes differentially expressed after treatment with a drug or compound
Resource: https://clue.io/

Up-regulated or higher (118):
ABCG2, ABLIM1, ADRB2, AKR1C3, ALDOC, AMACR, AMIGO2, ANXA3, ARMCX1, ASAH1, ATP9A, C1orf115, CCN3, CCNG2, CITED2, CLEC2B, CLIC5, CRIM1, CTBP2, CTSH, DAB2, DAPK1, DDX3Y, DNAJB2, EDN1,
EPAS1, ERBB3, F13A1, FADS1, FOXO4, GAB2, GADD45B, GAS6, GNB5, GNPDA1, GPNMB, GPR137B, GRAMD2B, GSDMB, GULP1, H1-0, HCFC1R1, HECA, HERC6, HLA-E, HMGCS1, HTATIP2, INSIG1, IRF7, IRF9,
ISG15, KLHL24, LBH, LGALS8, MAF, MAGED2, ME3, MID1, MKNK1, MKRN1, MVP, NEAT1, NEU1, NISCH, NPC2, NR3C1, NUPR1, OPTN, ORAI3, P2RX4, PALLD, PCSK5, PDGFC, PHYH, PI3,
PIK3IP1, PLA1A, PLAAT4, PRAME, PRSS23, PSAP, PTGDS, QPRT, RAB11FIP1, RAB17, RAB9A, REEP1, RPS4Y1, RRAGC, RRAGD, SAT1, SERINC5, SERPINB2, SKAP2, SLC25A14, SLC2A3, SOX4, SQSTM1, SST, SULT1C2,
SYNE2, SYNPO, TARP, TMC5, TMEM135, TMPRSS3, TNFSF10, TNS3, TPP1, TSPAN31, TTC39A, TXNIP, USP34, VAT1, VDAC1, WDR13, WLS, ZFPM2

Down-regulated or lower (119):
WDR12, GINS2, ANP32E, SRPRB, C1QBP, MRPL42, LOXL1, PRMT1, AGPAT5, SCRG1, EIF2S1, NOP56, MRTO4, PAICS, S100P, PNP, FASN, IPO4, COL1A2, CEMIP, PCOLCE2, TRAP1, TUBB2B, GAL, SDC1,
PUM3, SLIRP, DUSP2, TNC, FAH, BOP1, MRPL39, PSME3, GRPEL1, SKIC8, PTGS2, RGS2, DKK1, AQP3, MCM4, SERPINB5, NOP16, SCG2, MCL1, EMG1, XIST, PRMT5, TFPI2, USP14, PNO1,
DLEU1, RAN, NAA15, EIF5B, NOC3L, AIMP2, POSTN, SRP72, DPH2, LPL, PDGFRA, PPA1, HLA-DQB1, NOP2, RRS1, ABCE1, SNRPF, DPT, HPRT1, PAK1IP1, YRDC, PGAM1, RIOX2, PHLDA1, SNRPD1,
SCG5, SRM, FABP5, SRSF7, PPIF, CXCR4, CCDC86, DKC1, IGFBP2, NME1, EXOSC4, ITGA6, MRPL3, POLR3K, CFAP298, RRP12, SLC25A15, CDC25A, ERGIC2, CSE1L, PPAT, CTPS1, EEF1E1, NOLC1, RUVBL1,
AREG, DDX21, RFC3, RPP40, BYSL, VARS1, CPE, EIF1AX, WDR77, COL3A1, CKAP4, MYCBP, ODC1, FAM216A, IFRD2, FOSL1, PPRC1, HIGD1A, MYC

Gene set: LJP005 HT29 24H-GSK-690693-10
